GSE196699_4_v_3_prdm16_mouse
Mus musculus (genes given as human orthologs), Harmonizome dataset RummaGEO Gene Perturbation Signatures

wt+shappbp2+camp inguinal white adipoctyes mrna rep. strain c57bl/6 wild type perturbation appbp2 shrna 3' 5' cyclic amp adipocytes vs prdm16 ko+shappbp2+camp inguinal white adipoctyes mrna rep. strain c57bl/6 knockout perturbation appbp2 shrna 3' 5' cyclic amp adipocytes (RummaGEO, )

Study: GSE196699
Link: https://rummageo.com/term-search?q=GSE196699
Set type: gene perturbation
Association: gene-gene perturbation associations by differential expression of genes across RNA-seq samples from NCBI GEO
Measurement: gene expression by RNA-seq

Increased expression (96):
- NIBAN2 (niban apoptosis regulator 2)
- GNAI2 (G protein subunit alpha i2)
- CCL5 (C-C motif chemokine ligand 5)
- RNASEL (ribonuclease L)
- PTCH2 (patched 2)
- GAS6 (growth arrest specific 6)
- BRINP3 (BMP/retinoic acid inducible neural specific 3)
- LATS2 (large tumor suppressor kinase 2)
- SFRP1 (secreted frizzled related protein 1)
- THBS3 (thrombospondin 3)
- GBA1 (glucosylceramidase beta 1)
- AP2B1 (adaptor related protein complex 2 subunit beta 1)
- LRRC66 (leucine rich repeat containing 66)
- PRKX (protein kinase cAMP-dependent X-linked catalytic subunit)
- ATP6AP1 (ATPase H+ transporting accessory protein 1)
- KIF20A (kinesin family member 20A)
- ARL5B (ARF like GTPase 5B)
- VIM (vimentin)
- HAVCR2 (hepatitis A virus cellular receptor 2)
- IL33R (interleukin 33 receptor)
- SLC17A5 (solute carrier family 17 member 5)
- DPP7 (dipeptidyl peptidase 7)
- OAS3 (2'-5'-oligoadenylate synthetase 3)
- EDA2R (ectodysplasin A2 receptor)
- PDGFD (platelet derived growth factor D)
- BCL11B (BCL11 transcription factor B)
- CCNG1 (cyclin G1)
- FGF7 (fibroblast growth factor 7)
- SERINC1 (serine incorporator 1)
- ASS1 (argininosuccinate synthase 1)
- EDNRB (endothelin receptor type B)
- TRPC6 (transient receptor potential cation channel subfamily C member 6)
- AGRN (agrin)
- RGS7BP (regulator of G protein signaling 7 binding protein)
- PLS3 (plastin 3)
- FGF2 (fibroblast growth factor 2)
- IL33 (interleukin 33)
- BUB1 (BUB1 mitotic checkpoint serine/threonine kinase)
- GREM2 (gremlin 2, DAN family BMP antagonist)
- WIPF1 (WAS/WASL interacting protein family member 1)
- ITPRIP (inositol 1,4,5-trisphosphate receptor interacting protein)
- DYNLT2 (dynein light chain Tctex-type 2)
- LIF (LIF interleukin 6 family cytokine)
- FBLN5 (fibulin 5)
- PRPS2 (phosphoribosyl pyrophosphate synthetase 2)
- PLEKHO2 (pleckstrin homology domain containing O2)
- GPR149 (G protein-coupled receptor 149)
- TCP11L1 (t-complex 11 like 1)
- EPB41L2 (erythrocyte membrane protein band 4.1 like 2)
- LAMA2 (laminin subunit alpha 2)
- TNFSF15 (TNF superfamily member 15)
- NCEH1 (neutral cholesterol ester hydrolase 1)
- IMPACT (impact RWD domain protein)
- DYNC1I2 (dynein cytoplasmic 1 intermediate chain 2)
- HMGA2 (high mobility group AT-hook 2)
- TOR3A (torsin family 3 member A)
- MINDY3 (MINDY lysine 48 deubiquitinase 3)
- PREX2 (phosphatidylinositol-3,4,5-trisphosphate dependent Rac exchange factor 2)
- SNAP29 (synaptosome associated protein 29)
- NIPAL1 (NIPA like domain containing 1)
- NTN4 (netrin 4)
- MOSPD2 (motile sperm domain containing 2)
- STXBP1 (syntaxin binding protein 1)
- ART4 (ADP-ribosyltransferase 4 (inactive) (Dombrock blood group))
- LRIG1 (leucine rich repeats and immunoglobulin like domains 1)
- CLEC14A (C-type lectin domain containing 14A)
- ACTA2 (actin alpha 2, smooth muscle)
- ARHGEF39 (Rho guanine nucleotide exchange factor 39)
- VGLL3 (vestigial like family member 3)
- ZNF518B (zinc finger protein 518B)
- SPP1 (secreted phosphoprotein 1)
- CRY2 (cryptochrome circadian regulator 2)
- CD44 (CD44 molecule (IN blood group))
- IRF7 (interferon regulatory factor 7)
- RAB22A (RAB22A, member RAS oncogene family)
- ENPP2 (ectonucleotide pyrophosphatase/phosphodiesterase 2)
- ODF2 (outer dense fiber of sperm tails 2)
- SORCS2 (sortilin related VPS10 domain containing receptor 2)
- ADCY7 (adenylate cyclase 7)
- ZAR1 (zygote arrest 1)
- THY1 (Thy-1 cell surface antigen)
- ASPN (asporin)
- PRKG2 (protein kinase cGMP-dependent 2)
- CLASP2 (cytoplasmic linker associated protein 2)
- IFI27L2 (interferon alpha inducible protein 27 like 2)
- STX2 (syntaxin 2)
- KIF11 (kinesin family member 11)
- HDAC6 (histone deacetylase 6)
- FEM1B (fem-1 homolog B)
- F2R (coagulation factor II thrombin receptor)
- PLTP (phospholipid transfer protein)
- CD55 (CD55 molecule (Cromer blood group))
- TMTC3 (transmembrane O-mannosyltransferase targeting cadherins 3)
- EDN2 (endothelin 2)
- INTS6L (integrator complex subunit 6 like)
- DCLK1 (doublecortin like kinase 1)

Decreased expression (272):
ABCD3 ABHD15 ABHD5 ACAA1 ACAA2 ACACB ACADL ACADM ACAT1 ACER2 ACO1 ACO2 ACSL1 ACSS3 ADAMTS15 ADCY5 ADHFE1 ADIPOQ ADIPOR2 ADORA1 AFG3L2 AGGF1 AGPAT2 AGT AIFM2
AK4 ALDH6A1 ALPL ANGPTL4 APMAP AQP7 ARC ASPNAT ATP2A3 BCAR3 BKGD BNIP3 C11orf86 C9orf72 CA2 CA3 CA5B CARS2 CAVIN2 CD36 CDO1 CEBPA CHCHD10 CHCT1 CHD7
CHKA CHPT1 CHST15 CIAPIN1 CIDEA CIDEC CISD3 CISH CLMN CLSTN3 CLUH CMBL COL15A1 COL27A1 COQ8A COQ9 CPT1B CPT2 CS CSF2RB CTSC CXCR4 CYB5B CYCS CYP1B1
DACH2 DAPK1 DBP DECR1 DGAT1 DGAT2 DIO3 DIPK2A DLAT DOCK10 DPP4 DYSF E2F2 ECH1 ECHS1 ECI1 EDIL3 EGLN3 EHHADH ELANE ELOVL3 ENPEP EPAS1 EPHX2 EPPK1
EPRS1 ERO1A ETFDH ETV3 FA2H FABP4 FABP5 FAM117A FBN2 FBXO27 FFAR4 FH FXYD1 G0S2 GALNT16 GCGR GCK GHITM GHSR GLUL GNAO1 GPAM GPAT3 GPC2 GPC3
GPR15LG GTF2IRD1 H6PD HADH HADHA HADHB HCLS1 HIBADH HMGCS1 HP HSDL2 IDH3A IMMT IMPDH1 INSIG1 IRF4 IRS2 ITPR1 KBTBD13 KCNK3 KIAA0232 KLB KLF10 KRT36 LAMB1
LDHB LETM1 LGALS12 LIPE LIPG LMO1 LMOD3 LRG1 LRP3 MCAM MCRIP2 ME1 MFGE8 MGLL MGST3 MIP MLXIPL MMD2 MOGAT1 MPC1 MRAP MSRA MTHFD2 MTUS1 MYO1B
NABP1 NDRG2 NDUFA10 NFIB NOLC1 NR1H3 OPLAH OTOP1 OXNAD1 PALS2 PANK3 PAQR9 PC PCK1 PCYT2 PDE3A PDE3B PDHA1 PDHB PDK4 PDZD2 PFKFB3 PHOSPHO1 PLCH1 PLIN1
PLIN2 PLIN4 PLIN5 PNPLA2 PNPLA3 PPARA PPARG PPARGC1A PPARGC1B PPP1R1A PPP2R5A PRKAR2B PROCR PTDSS2 PYURF RBP4 REEP6 RETSAT RNF144A ROBO1 RRM2 SCARA3 SDC1 SDHA SFXN1
SHMT1 SIX1 SLC1A5 SLC22A23 SLC22A5 SLC25A10 SLC25A19 SLC25A34 SLC25A42 SLC36A2 SLC4A4 SMOC1 SOD2 SORBS1 SORT1 SPON1 SPRR1B STEAP4 SUCLG1 TACO1 TALDO1 TATDN2 TBC1D4 TCHH TFRC
TGM2 TKT TLCD3B TMCC3 TMED5 TMEM120A TMEM135 TMEM143 TMTC2 TNIK TOB1 TOM1L2 TRARG1 TSPAN12 TSPAN18 TST UCP1 UQCRC2 VGLL4 VWA8 ZCWPW1 ZDHHC1
